Organism: Homo sapiens
Source: Enrichr library LINCS L1000 Chem Pert
Set type: genes differentially expressed after treatment with a drug or compound
Resource: https://clue.io/

Up-regulated or higher (53):
- ABCC3 (ATP binding cassette subfamily C member 3)
- ACTR5 (actin related protein 5)
- AKT3 (AKT serine/threonine kinase 3)
- ARID1A (AT-rich interaction domain 1A)
- BTBD7 (BTB domain containing 7)
- CD40 (CD40 molecule)
- CDKN1A (cyclin dependent kinase inhibitor 1A)
- CETN3 (centrin 3)
- CHCHD7 (coiled-coil-helix-coiled-coil-helix domain containing 7)
- CRHR2 (corticotropin releasing hormone receptor 2)
- DNAH9 (dynein axonemal heavy chain 9)
- DNAJC22 (DnaJ heat shock protein family (Hsp40) member C22)
- DTNB (dystrobrevin beta)
- EEF1D (eukaryotic translation elongation factor 1 delta)
- ESR1 (estrogen receptor 1)
- FAM50A (family with sequence similarity 50 member A)
- GNL3L (G protein nucleolar 3 like)
- HCN2 (hyperpolarization activated cyclic nucleotide gated potassium and sodium channel 2)
- HOXA10 (homeobox A10)
- HTRA1 (HtrA serine peptidase 1)
- IDS (iduronate 2-sulfatase)
- IFRD1 (interferon related developmental regulator 1)
- IL16 (interleukin 16)
- IMPG1 (interphotoreceptor matrix proteoglycan 1)
- INPP5K (inositol polyphosphate-5-phosphatase K)
- ITSN1 (intersectin 1)
- KCNJ12 (potassium inwardly rectifying channel subfamily J member 12)
- KCNK7 (potassium two pore domain channel subfamily K member 7)
- KIF5C (kinesin family member 5C)
- KNL1 (kinetochore scaffold 1)
- LIPA (lipase A, lysosomal acid type)
- MLNR (motilin receptor)
- NPFF (neuropeptide FF-amide peptide precursor)
- OGT (O-linked N-acetylglucosamine (GlcNAc) transferase)
- PLXDC1 (plexin domain containing 1)
- PLXNA1 (plexin A1)
- PLXNB1 (plexin B1)
- RFX1 (regulatory factor X1)
- RPA3 (replication protein A3)
- RPL31 (ribosomal protein L31)
- SLC22A1 (solute carrier family 22 member 1)
- SLC29A1 (solute carrier family 29 member 1 (Augustine blood group))
- SLC30A10 (solute carrier family 30 member 10)
- SLC38A7 (solute carrier family 38 member 7)
- SRC (SRC proto-oncogene, non-receptor tyrosine kinase)
- SSTR3 (somatostatin receptor 3)
- TAF7L (TATA-box binding protein associated factor 7 like)
- VCL (vinculin)
- VIPAS39 (VPS33B interacting protein, apical-basolateral polarity regulator, spe-39 homolog)
- ZWILCH (zwilch kinetochore protein)
- ZWINT (ZW10 interacting kinetochore protein)
- ZXDB (zinc finger X-linked duplicated B)
- ZXDC (ZXD family zinc finger C)

Down-regulated or lower (111):
RGS9, MNAT1, EHMT1, DNAJC24, ADAM5, APOOL, LIN7A, ZP2, ZNHIT2, ZPBP, NSUN6, CSF2RA, ADSS2, ARTN, ABCC6, ZNF783, PIGH, GJB3, GFI1B, UBE3C, GAS1, CYP51A1, PSME3IP1, INPP1, CCL5,
CCDC6, KCND2, BACE2, CD24, ARHGEF17, FEZ2, JMJD7, FBXO9, DDX19A, ALOX5AP, CASP2, ACAT2, ZNF84, CPNE6, NOC2L, ABCG1, DIDO1, H2BC8, E2F2, AKAP17A, IQGAP1, PIGB, DLGAP1, CCDC15, ANK2,
TM4SF1, EIF3B, HNRNPH2, FGFR2, QTGAL, NRCAM, FBRS, CHL1, JUN, AGK, RBM15B, ADM, IPO9, COPS7B, NPRL2, CASP5, LAMA3, NALF2, BECN1, BZW1, ARSD, CYB561, POLR1HASP, DYNLL1, DBP,
CFAP68, ZNRF4, BMAL1, HNRNPA3, COPS8, TMEM109, LDAH, BBIP1, ZNHIT6, TPD52L2, PWP1, LSR, CLDN15, ARHGEF18, KPNB1, BCL10, ALG12, HMGCR, LAGE3, MTCL1, ZNF839, BABAM2, FSTL3, RPAP1, COPZ1,
RSRP1, ERG, TMEM97, ATP2B1, AOAH, BMP10, CHRNG, BAHCC1, PSME2, FRZB, AFF1

Gene list: CPC009 A549 24H-BRD-K89224880-10.0
